LJP006 PC3 24H-AT-7519-0.37
Homo sapiens, Enrichr library LINCS L1000 Chem Pert

Set type: genes differentially expressed after treatment with a drug or compound
Resource: https://clue.io/

Up-regulated or higher (37):
- IL1B (interleukin 1 beta)
- GATA6 (GATA binding protein 6)
- TACSTD2 (tumor associated calcium signal transducer 2)
- TCEA2 (transcription elongation factor A2)
- LEF1 (lymphoid enhancer binding factor 1)
- CXCL10 (C-X-C motif chemokine ligand 10)
- DDIT4 (DNA damage inducible transcript 4)
- ENO2 (enolase 2)
- SOX4 (SRY-box transcription factor 4)
- PHLDA2 (pleckstrin homology like domain family A member 2)
- CKB (creatine kinase B)
- SCGB1D2 (secretoglobin family 1D member 2)
- CLU (clusterin)
- ABLIM1 (actin binding LIM protein 1)
- CCL20 (C-C motif chemokine ligand 20)
- FHL1 (four and a half LIM domains 1)
- AKR1C3 (aldo-keto reductase family 1 member C3)
- IL7R (interleukin 7 receptor)
- LPXN (leupaxin)
- CD52 (CD52 molecule)
- SPAG4 (sperm associated antigen 4)
- ETS2 (ETS proto-oncogene 2, transcription factor)
- GHR (growth hormone receptor)
- IFITM1 (interferon induced transmembrane protein 1)
- STC1 (stanniocalcin 1)
- IGFBP3 (insulin like growth factor binding protein 3)
- ID2 (inhibitor of DNA binding 2)
- LGALS3BP (galectin 3 binding protein)
- ST6GALNAC2 (ST6 N-acetylgalactosaminide alpha-2,6-sialyltransferase 2)
- TM4SF1 (transmembrane 4 L six family member 1)
- CRIP1 (cysteine rich protein 1)
- TRIB2 (tribbles pseudokinase 2)
- BCL6 (BCL6 transcription repressor)
- TSC22D1 (TSC22 domain family member 1)
- CLDN3 (claudin 3)
- PFKP (phosphofructokinase, platelet)
- FAM171A1 (family with sequence similarity 171 member A1)

Down-regulated or lower (26):
ACTG2, ARFGEF1, CADM1, CHMP6, COL1A1, CXCR4, DDX17, DDX3Y, F3, GATM, GTPBP8, H1-10, HBB, HOMER1, HSPA8, KDM5D, LCN2, MID1, RAD21, RUNX1T1, SAT1, SOBP, STK10, UGCG, VAV3,
YWHAZ
